# CMAP-AZD-1152HQPA

Organism: Homo sapiens
Source: Enrichr library LINCS L1000 Chem Pert Consensus Sigs
Set type: genes differentially expressed after treatment with a drug or compound
Resource: https://maayanlab.cloud/sigcom-lincs/#/Download

Up-regulated or higher (246):
SLC22A5, FLT3, ABCG1, GOLGA8A, S100A7, SLC7A6, RGS20, RIOX2, YAF2, AOX1, BAX, TGFA, LTF, HHEX, CLDN1, RBMS1, RUNX3, FAS, PRSS3, CTSC, LY75, MSMB, FGG, CAP1, FBXO11,
CACNA1A, FZD6, PIP, NETO2, NR2F1, KRT23, PLK2, CDC42SE1, SPRR1B, NFATC3, TASOR2, DKK1, S100A2, TACSTD2, SPDEF, AKR1C2, CRK, DHRS2, INPP1, APOD, AGR2, ZYX, SORD, RALB, TIGAR,
NUDT9, RCHY1, NOP16, GDF15, KRT10, AK4, PDGFA, EPHA2, COCH, PFN2, WDR43, CCR7, GLIPR1, KCNJ16, CSTA, S100A11, PEG10, LSM5, LPL, PHLDA2, MARCKS, COL4A5, CBR3, CRYBG1, ACTN1,
IL1B, OGFRL1, SLC35G2, CCND1, APOBEC3B, TP53I3, PTS, ATP8B4, SPINK5, IGFBP4, DUSP7, FST, TM7SF3, TNFRSF10B, STK17A, NRIP1, NAAA, UGT2B28, KIN, PTPRM, PLA2G15, MAMLD1, PSTPIP2, KRT14, MDM2,
AMACR, COL14A1, ZMAT3, YBX3, JUN, NKX2-2, SCGB2A2, WDR12, PHLDA3, PLCB4, DUSP14, PDGFC, BTG2, NET1, MAP4K4, MPZL2, PDZK1, GPR87, SMAD3, DUSP11, BTG3, VCPKMT, CPE, DSG3, ABAT,
UBE2G2, KRT16, INHBB, NUAK1, IKZF1, HDGFL3, ASCC3, KRT5, CRYAB, RET, CD36, COL15A1, PLXNB2, ALB, BEX1, SESN1, CIAPIN1, PPIF, ITGAE, PPARG, MGST2, MICALL1, S100A10, AMMECR1, HSPA1A,
ARHGAP29, CDC25B, FOSL1, HS2ST1, PRKX, EOGT, PSMA7, PHLDA1, CXCL8, CD69, FABP5, SLC2A10, SLC4A4, CALML5, FHL2, LAMB1, SFPQ, AREG, EPB41L4B, TFF1, BEX4, FGFBP1, EGR2, CCN1, MAT2A,
SPATS2L, TCP1, CCNH, SRPX, LY6D, TIMP4, ALDH1A3, ZNHIT6, ALCAM, ALDH3A1, APOB, MRPL13, SLC2A1, CDC20, CLCA2, TRIM22, AEN, RABGGTB, TNFSF4, TMEM267, LYZ, CCL5, AZGP1, KLF4, AKR1B10,
KYNU, HOXC6, KRT81, PDCD4, SLC20A1, CDKN1A, SLC39A6, FDXR, GPX7, F2RL1, PTGER3, KRT6A, SERPINB5, ACTA2, ZNF185, GADD45A, KRT18, KRT17, ANXA1, ADGRL2, TNFRSF25, CCN2, MAL, MRPS30, SGCE,
AKR1C1, RPS27L, RABEP2, DDB2, POLR3G, TMEM100, AKR1C3, GSTA1, SNRPE, GNAI1, TRIAP1, FLG, KDM5D, SERPINB2, IGF1R, CLEC11A, FABP4, AHNAK, UBE2E3, STEAP1, TMT1A

Down-regulated or lower (245):
PCSK1, PMP22, PSAP, SULF1, POLR1D, HSPA2, GSTZ1, CALU, MIOS, PTCH1, MKNK1, CYBA, HOPX, IFI6, ALDH3A2, STT3A, LPCAT1, SPON1, PRELP, FXYD6, PTGDS, NPIPB3, TECR, STXBP1, MKRN1,
MAP7, LUM, RFC5, SCGB1A1, TSPAN3, COX7A1, ZNF551, FIS1, GNAS, CPD, COPG1, MYH10, TIMP3, PAPSS2, AUTS2, TUBB4A, ZNF331, ENO2, VPS8, KDELR1, ADIPOR1, UNC13B, CLC, TRIM2, RPA3,
UBE2M, SH3GLB2, GINS2, CHI3L1, TNFSF10, PPP2R2B, CLU, MMP3, SLC11A1, HBB, CTH, CDK2AP2, EDEM1, ASAP3, ICAM1, PGGHG, RRBP1, GABARAPL1, HPSE, GPC4, OAT, TMEM41B, NAMPT, SLAMF7, GRN,
GCDH, APLP1, MGST3, ZNF264, ALDOC, HMGB3, UGT2B17, DHFR, AMDHD2, PLA2G2A, SSBP2, C4BPA, TKT, CACNA2D2, TLR4, FPR1, ZSCAN18, SREBF2, KCNS3, BCL11A, KDELR3, PDLIM3, SCD, DOK5, DNASE2,
SLCO4A1, CLIC4, TNNT1, PRKCZ, SFTPA2, PEG3, HNRNPL, CSF2RA, FPR3, NUCB1, CASP10, E2F2, PSMD2, CHST12, SLC39A8, SMC1A, COLEC12, QPCT, DCN, CALR, KIF1B, FGFR3, ALDH2, ENPP2, ROGDI,
C5AR1, SELENBP1, EPHX1, ITM2C, BSG, TALDO1, CREBL2, RAD9A, DPYSL2, PLN, FCGR2C, TPP1, TLN1, SEMA4C, TNS1, KLHL24, ZDHHC4, ADIRF, ZNF586, TXNIP, ILRUN, IFITM1, CD74, FAM117A, RNF130,
CLDND1, PDIA4, LSS, EPHB2, GEM, DHCR7, ATP2B4, BPGM, ACKR3, GPR37, NQO2, LAMP3, NFKB2, LITAF, DEPP1, ATP9A, RASSF2, CDKN1C, HDLBP, GIMAP4, RNASE1, IRF4, SOD2, FOLR1, CYBB,
NPC1, FOXF1, OLR1, CA11, GPNMB, CALCOCO2, TREM1, EIF2AK1, HAND1, CIT, INSIG1, SFTPD, CTNND1, UBB, SUN1, TENT5C, PRDX2, ID4, RTN3, CD14, CD38, RBBP4, SFRP4, ZDHHC11, TSPAN13,
MPP1, FBLN1, AMIGO2, RGS2, PHGDH, GATA6, IMPA2, ADARB1, NIT1, PIN1, PDGFRA, IFIT1, SLC34A2, SCRG1, PSIP1, NLRP2, GFPT1, DSTN, ZNF304, LTA4H, TNFRSF17, PELI2, CYB5R2, SERPINA5, LAPTM4B,
CEACAM6, EIF5A, MBOAT7, MSLN, CLEC3B, CCR2, POLR2J, ASNS, CLEC5A, MCOLN1, TUBB2B, VSIG4, CHMP2A, SLC7A5, HLA-DQA1, NFIL3, FTH1, GABARAPL2, PINK1, ZNF587
